# WEE1 knockdown 96h HT29

Organism: Homo sapiens
Source: Enrichr library L1000 Kinase and GPCR Perturbations
Set type: genes differentially expressed after knockdown, knockout, mutation or overexpression of the named gene
Resource: https://clue.io/

Up-regulated or higher (300):
AACS, AARSD1, ABHD6, ABL2, ACSBG1, ADAM5, ADAMTSL4, ADCYAP1R1, ADGRE5, AGL, ALLC, ALOXE3, ANAPC13, APBB1IP, ARHGAP10, ASCL3, ATG2B, ATP6V0A2, ATP8B3, ATXN3, B3GNT1, B4GALT7, BMP3, BPY2, C5AR2,
C8orf44, CA6, CACFD1, CARD14, CCDC144A, CCDC57, CCDC85B, CCDC87, CCDC92, CDC20, CDC42BPA, CDK5R1, CDKL1, CDKL2, CEP295, CHD9, CHERP, CNNM1, COQ6, CORIN, CPLANE1, CPS1-IT1, CRELD2, CRYGB, CSF2RA,
CSNK1E, CST2, CTSL, CYRIB, DDX10, DKFZP434C153, DLX4, DNAH2, DOC2A, DOCK5, DPY19L1P1, DRAP1, DTNB, DYM, EBNA1BP2, EDA, EGFR, EMC7, EPS15L1, ESRRA, FABP2, FABP3, FABP5, FAH, FAM106A,
FAM224A, FAM3A, FAM86C1P, FAT1, FLJ21369, FOSL1, FOXD2, FZD9, GABARAPL3, GAGE1, GAS8-AS1, GLOD4, GNAT3, GNL3LP1, GNPDA1, GOLGA2P5, GOLGA4, GPR75, GTF3C3, GTPBP4, H2BC11, H2BC15, H2BC3, H4C6, HMOX1,
HOXB8, HSD3B1, HTN1, HTN3, HTR1D, IBTK, IGF2R, IKZF1, IL23A, INSIG1, ITGB1, ITSN2, KCMF1, KCNA2, KIDINS220, KIN, KLK15, KRT83, KRTAP4-7, LAIR1, LARP7, LCOR, LGALSL, LINC01711, LINC02249,
LIPA, LOC100272228, LOC51145, LOC646934, LOC647070, MAGEL2, MAP2K5, MAP6D1, MAPK8IP1, MCUR1, MED9, MMP1, MMP27, MRAS, MRPL2, MTSS2, NAGLU, NCK2, NEUROG3, NF1, NGDN, NME8, NOX3, NPC1, NPHP1,
NR6A1, NRDE2, NUDT7, NXF2, OPRK1, OR1G1, OR3A2, OTULINL, P3H4, PAFAH2, PAK1, PBOV1, PCK2, PCNX1, PCNX2, PCSK6, PDE10A, PDHX, PFKFB2, PHAF1, PHF20L1, PHKB, PIK3R5, PITPNA, PKD2L2,
PNLIPRP1, POFUT1, POLD4, POLR1C, POLR2I, PPP2R5A, PRKAG2, PRPF18, PRR13, PRSS23, PSMD9, PTPN21, PVT1, RALA, RAP1GAP, RBM15B, RELB, RND2, RNF185, RNF2, RPA4, RPL23A, RPL27, RPL41, RPL7,
RPP38, RPS12, RPS15, RPS16, RPS18, RPS24, RPS27A, RPS3A, RPS6KA6, RREB1, RRP8, RSU1, RXYLT1, RYR2, SACM1L, SAFB2, SBNO1, SBSPON, SCAPER, SCIN, SCNN1D, SCRN3, SCTR, SERGEF, SETD3,
SGCD, SIGLEC6, SIPA1L3, SIRT4, SLC15A1, SLC16A10, SLC19A4P, SLC35F6, SLC4A5, SMAD5-AS1, SMR3A, SMR3B, SNRNP200, SNX29P2, SRF, STAM2, STK3, SUZ12P1, TAPT1, TAS2R7, TAS2R8, TBCE, TBKBP1, TBX5, TBX6,
TEP1, THRB, TIGD6, TIMP2, TLL2, TLN2, TMEM50A, TNNI3K, TP53AIP1, TRAV8-3, TRBV10-2, TRIM15, TRIP11, TRMT44, TRPC6, TSC22D2, TTC21B, TTC39A, TTLL5, UBR4, UBXN1, ULBP1, UNC93A, VENTXP1, VEZT,
VPS53, VSX1, WASHC4, WIZ, WNT11, ZFP36, ZKSCAN3, ZNF117, ZNF208, ZNF253, ZNF254, ZNF273, ZNF274, ZNF280A, ZNF358, ZNF362, ZNF391, ZNF44, ZNF442, ZNF451, ZNF550, ZNF711, ZNF79, ZPR1, ZSWIM1

Down-regulated or lower (300):
AARS1, ABCC9, ADAM18, ADAM30, ADD1, AMBP, AMELY, ANKMY1, AOC4P, AP4S1, APPBP2, ARFIP1, ARHGAP1, ARHGEF11, ASIC4, AURKB, AVPR2, BDH1, BICDL1, BRCA1, BRCA2, CABP2, CAMKK2, CASC3, CASP10,
CASP3, CAST, CCNA2, CDC25B, CDC25C, CDC45, CDCA8, CDK1, CENPM, CHAF1A, CHAF1B, CHEK2, CHRNB3, CLDN11, CLEC2D, CLOCK, CNGB1, CNNM3, CPAP, CRACDL, CREBBP, CRYBB2, CRYGA, CTAGE11P, DENND2D,
DGKQ, DHFR, DKFZP434A062, DLEC1, DNAJC9, DOCK6, DRICH1, DSCC1, DTX3, DYNLT3, EDA2R, ELK4, ELOVL6, EPB41L4A, ERAP1, ERCC6L, ERN1, EVI5, EZH2, F2RL3, FAIM2, FAM120C, FANCA, FEN1, FHL5,
FIRRM, FIS1, G3BP1, GABRA3, GALR1, GATA2, GINS2, GLRA1, GPATCH4, GPR176, GPR31, GRID2, GRIN2B, GRM2, GSC2, GTF2A2, GTF2E2, GTPBP8, GTSE1, GUCY2F, GYPB, H4C7, HEATR6, HJURP, HLA-DOA,
HNRNPA3P1, HOXA10, HOXA5, HOXA6, HOXD12, HOXD9, HTR4, HTR7, HTR7P1, HYDIN, IER3, IFNA2, IFT74, IGHG1, IGLV6-57, IL12A, IL21, JADE2, KCNJ9, KIF11, KIF15, KIF22, KIF2C, KIFBP, KLF12,
KRT19P2, KRT84, KSR1, LAP3, LBR, LBX1, LENEP, LGALS8, LGI2, LIG1, LILRA5, LLPH, LOC100130331, LRRC14, LY6G6E, MAGEB4, MAGEC2, MAPK1IP1L, MASP2, MBOAT7, MCM3, MED25, MNAT1, MRPL19, MRPS16,
MSH6, MTAP, MTHFD2, MTMR3, MTMR8, MUC8, MYCBP, NCAPH, NCAPH2, NDUFAF5, NPRL3, NR1H2, OR2W1, OR7C1, OTOF, OTUD7B, P2RY4, PACC1, PARP1, PAX4, PCBD1, PCDHGA10, PCDHGA11, PCDHGA3, PDE1C,
PHTF1, PIDD1, PIGF, PLA2G2F, PLK4, POLQ, POU2F1, PPM1D, PPP1R2C, PPY2P, PRAMEF11, PRDM11, PRDM16, PRPF31, PRPS1L1, PSIP1, RAB11FIP3, RAB35, RAD51, RAD51C, RAD54L, RANBP1, RBBP9, RBFA, RBMXL2,
RBMY2FP, RECQL4, RECQL5, RERE, RFC1, RFX3, RGS12, RGSL1, RHOA, RNF216, RNH1, RPL13, RPL17, RPL19, RPL21, RPL3, RPL30, RPS14, RPS23, RPS6, RPS6KB1, RRAGA, RSPH6A, RXFP3, S100A5,
S100A6, SETD2, SF3B3, SFI1, SGF29, SGSM3, SHMT1, SKA1, SLC12A4, SLC19A1, SLC22A14, SLC25A14, SLC25A4, SLC30A3, SLC5A4, SLC66A3, SLC75A1, SMAD5, SOX14, SOX3, SPDEF, SPEN, SPR, SRRT, SRSF1,
ST8SIA2, STRADA, STUB1, SUPT4H1, SUZ12, TAS2R3, TAS2R4, TBC1D29P, TEDC2, TFAM, THG1L, TIMELESS, TMEM209, TMEM238L, TMEM97, TNKS, TNP2, TOP3B, TOPBP1, TRAIP, TRIM17, TRIM46, TSPAN2, TSSK2, TUBGCP2,
UBE2C, UGDH, ULK4, USP21, USP33, USP7, VAPB, VPS28, WDHD1, WDR48, WDTC1, WRN, XRCC4, YEATS4, YY2, ZBTB17, ZC3H7B, ZCCHC4, ZDHHC6, ZFYVE9, ZNF16, ZNF318, ZNF343, ZNF549, ZNRF4
